Set: Ritonavir_NCI-H596
Species: Homo sapiens
Database: Harmonizome dataset Tahoe Therapeutics Tahoe 100M Perturbation Atlas
Description: Ritonavir perturbation in NCI-H596 cell line (Tahoe Therapeutics)
Set type: drug perturbation
Association: gene-drug perturbation associations by differential expression of gene following drug perturbation
Measurement: gene expression by RNA-seq

Increased expression (100):
SAMD4A NAMPT FNDC3B SLTM NABP1 MDM2 ELL2 ADARB1 MKLN1 RCOR1 DOCK5 RERE CD55 MACF1 RUNX1 RASSF8 SLC25A37 TRPS1 DIAPH3 PGK1 LAMC1 ARHGAP32 ITFG1 LMO7 AGAP1
ANKRD12 EXT1 AKAP12 BASP1 CYRIB CALU GPRC5A SPAG9 MSI2 MBNL1 REV3L TRAPPC9 CSNK1A1 MAP4K4 HELZ FBXO11 PLCB1 DCBLD2 EIF1 WAC RSF1 HERC4 P4HA1 HIVEP2 THSD4
SLC12A2 ATP2B1 CDH11 BRIP1 TAOK1 PCBP3 CNOT2 RBPJ ZBTB20 YBX3 STK24 DLG1 BPTF UBE2E2 PLOD2 USP34 NEDD4L SMYD3 ARIH1 TRIO MED13L NDRG1 JMJD1C HSP90AA1 ARID4B
DGKD RPS6 PPFIBP1 RAB7A RPL23 ENO1 ADGRB3 CSNK1E RPL31 HSP90AB1 SLC38A2 CUX1 ITGA6 KCNQ5 ACTG1 COL6A3 WDFY3 PPP3CA ITGA2 IFIT2 MMAB NR3C1 RACK1 RPLP0 GOLGA4

Decreased expression (100):
PDE4D, EFNA5, GAPDH, PDE10A, NKD1, FN1, VIM, PTPRM, ASPH, ROBO2, ROBO1, NFAT5, RORA, PSD3, ADARB2, GRIK1, PTPN12, SGIP1, IMMP2L, SND1, VCL, SETD5, CDH13, ASH1L, GPC6,
ERO1A, FNDC3A, ERRFI1, PTPRN2, NAV2, MT2A, PABPC1, VMP1, PTMA, RAD51B, RICTOR, TMSB10, SERPINE1, WSB1, DOCK4, ATXN1, MYCBP2, STAG2, MYOF, RPL35A, KTN1, ADAMTS6, STC1, PRKCA, KMT2E,
AREG, ZMYND8, MBNL2, NPAS2, RABGEF1, ERC2, HNRNPC, AKAP13, MYO1E, PARD3, CD44, GBE1, ESYT2, RPS3, LIMS1, DPP10, YWHAZ, DST, RPS19, DSCAM, RPS8, PKM, P4HB, RPLP1, GPHN,
HSPA5, SEC31A, TPT1, LRRFIP1, UBR5, CTNNA1, LDHA, IGF2, PDE3A, HSP90B1, NUFIP2, EGFR, COL6A1, NHSL1, FTL, NSMCE2, LRP1B, RPL12, LRBA, SLC38A1, MAML3, CAMTA1, TBC1D22A, NIPBL, RPL26
